# CPC002 HA1E 24H-isotretinoin-10.0

Organism: Homo sapiens
Source: Enrichr library LINCS L1000 Chem Pert
Set type: genes differentially expressed after treatment with a drug or compound
Resource: https://clue.io/

Up-regulated or higher (58):
ABCC6, ABCC8, ACAD8, ADCK2, ALMS1, AMPH, AOX1, APBB2, ASS1, ATP6V0A2, CALCRL, CD320, CHL1, CHRNA2, COPS8, CRYGB, CTNNAL1, CUL4B, DOCK6, DTNA, DYNC1LI2, DYNLT3, DYRK1B, EDA2R, ELP4,
FAM120A, FBXO24, FN1, FRS2, FUBP1, HAVCR1, HFE, HNRNPH2, HSPA1A, IMPG1, ITGB1BP1, KIF18B, LIG3, MEAK7, MSX1, NOSIP, NQO2, NRG1, RABGAP1L, RASGRP2, RNMT, RPL18, SRPK1, SRPRB, TP53BP1,
VPS26C, WWOX, XBP1, XRCC4, YME1L1, ZFAND5, ZXDB, ZXDC

Down-regulated or lower (66):
- ABCA5 (ATP binding cassette subfamily A member 5)
- ABHD3 (abhydrolase domain containing 3, phospholipase)
- AGRN (agrin)
- ANKRA2 (ankyrin repeat family A member 2)
- APEH (acylaminoacyl-peptide hydrolase)
- APOC4 (apolipoprotein C4)
- ARHGAP25 (Rho GTPase activating protein 25)
- ARHGAP35 (Rho GTPase activating protein 35)
- ARHGEF7 (Rho guanine nucleotide exchange factor 7)
- ARPP19 (cAMP regulated phosphoprotein 19)
- ARTN (artemin)
- ASAP3 (ArfGAP with SH3 domain, ankyrin repeat and PH domain 3)
- ASGR2 (asialoglycoprotein receptor 2)
- ASH1L (ASH1 like histone lysine methyltransferase)
- ATG3 (autophagy related 3)
- ATXN10 (ataxin 10)
- BAMBI (BMP and activin membrane bound inhibitor)
- BICC1 (BicC family RNA binding protein 1)
- BMAL1 (basic helix-loop-helix ARNT like 1)
- BRCA2 (BRCA2 DNA repair associated)
- CACNB1 (calcium voltage-gated channel auxiliary subunit beta 1)
- CACNG4 (calcium voltage-gated channel auxiliary subunit gamma 4)
- CACNG5 (calcium voltage-gated channel auxiliary subunit gamma 5)
- CCKAR (cholecystokinin A receptor)
- CCNC (cyclin C)
- CDC14A (cell division cycle 14A)
- CDH4 (cadherin 4)
- CEP135 (centrosomal protein 135)
- CEP57 (centrosomal protein 57)
- CEP85 (centrosomal protein 85)
- COL6A1 (collagen type VI alpha 1 chain)
- CPNE6 (copine 6)
- CRBN (cereblon)
- DCAF6 (DDB1 and CUL4 associated factor 6)
- DEPDC1 (DEP domain containing 1)
- DHDDS (dehydrodolichyl diphosphate synthase subunit)
- DHX9 (DExH-box helicase 9)
- EHD1 (EH domain containing 1)
- ETF1 (eukaryotic translation termination factor 1)
- FBXW10B (F-box and WD repeat domain containing 10B)
- FOXG1 (forkhead box G1)
- GAP43 (growth associated protein 43)
- GAPDH (glyceraldehyde-3-phosphate dehydrogenase)
- GH1 (growth hormone 1)
- H4C4 (H4 clustered histone 4)
- HCG4B (HLA complex group 4B)
- HLTF (helicase like transcription factor)
- IDH1 (isocitrate dehydrogenase (NADP(+)) 1)
- IFT81 (intraflagellar transport 81)
- ILK (integrin linked kinase)
- L1CAM (L1 cell adhesion molecule)
- PGGHG (protein-glucosylgalactosylhydroxylysine glucosidase)
- PPP4C (protein phosphatase 4 catalytic subunit)
- RAB27A (RAB27A, member RAS oncogene family)
- RC3H2 (ring finger and CCCH-type domains 2)
- REX1BD (required for excision 1-B domain containing)
- RNPS1 (RNA binding protein with serine rich domain 1)
- SHTN1 (shootin 1)
- SIRT3 (sirtuin 3)
- STAMBP (STAM binding protein)
- SYNRG (synergin gamma)
- TFEB (transcription factor EB)
- TMT1A (thiol methyltransferase 1A)
- UTP25 (UTP25 small subunit processome component)
- ZC3H7B (zinc finger CCCH-type containing 7B)
- ZNF287 (zinc finger protein 287)
